Silenced gene: SCAF8
Species: Homo sapiens
Database: CM4AI KOLF21J CRISPRi Gene Perturbation Atlas, Harmonizome

Up-regulated genes (281):
ACER1, ADAM2, ADGRL2, ADRA1A, ADRB3, AFAP1, ALDOB, ALX4, AMH, ANKRD23, ANO9, ANXA2R, AP1M1, APELA, AQP7, AREL1, ARFIP1, ARHGAP21, ARHGAP26, ARL13B, ASB13, ATOH1, ATP1A3, ATP1A4, ATP2B1,
BBS2, BIRC3, BTF3, BTNL9, C11orf98, C17orf67, C1orf21, C1QA, C2CD4D, CALD1, CBLIF, CCL26, CCR8, CD19, CD27, CD58, CD9, CDHR3, CDHR4, CDRT15L2, CEBPE, CEMP1, CFAP157, CFAP61, CFAP69,
CHAF1B, CHL1, CHP2, CHST9, CLDN9, CLEC4D, CLXN, COPS4, COXFA4L2, CPSF4, CTAG2, CTSF, CYP2C8, CYP3A4, CYP3A5, DDOST, DDX59, DHRS4L2, DMRT1, DMRTB1, DNAH12, DNAJC1, DNAJC18, DPRX, DRC3,
DUSP3, EBI3, ECPAS, EDA, EFCAB3, EIF1, EPB41L4A, EPHA6, EPO, ERAP2, ERFL, EXOSC2, F3, FABP5, FAM221B, FIG4, FOLR1, GARIN1A, GBX1, GCNT4, GNAT3, GOLGA6A, GOLGA8N, GPC3, GPR62,
GPRC5A, GPX7, GRIA4, GZMM, H1-5, HBG2, HEPN1, HS2ST1, HSD17B8, IGFBPL1, IL1R1, IL1RAPL2, INSL4, IQGAP2, ISM2, ITK, KCNA2, KCND2, KCNS1, KCTD4, KIAA0513, KLHL33, KNL1, LELP1, LEP,
LHFPL6, LHX2, LMBR1, LMOD2, LMOD3, LRRC26, LTB, LUZP1, LYPD5, MAGEB3, MAGED4, MAPK4, MED13L, MGMT, MROH2A, MS4A4A, MSL2, MSLN, MYL10, MYO16, MYO1G, NEDD4, NFIB, NLRP14, NMB,
NPR3, NR4A3, NRP2, NT5DC1, NTSR2, ODAD4, ODF1, OR10AG1, OR13G1, OR2A25, OR2F1, OR52A1, ORM2, OXCT2, PABPN1L, PAH, PARP8, PATE1, PCDHA2, PCDHA3, PEG10, PEMT, PEX14, PFKP, PGA5,
PHF20, PIKFYVE, PITPNB, PITX2, PIWIL1, PLA2G2A, PLAAT4, PLEKHS1, POLE4, POSTN, PPM1J, PPME1, PREP, PRH2, PRKCA, PRM1, PROCA1, PRR29, PRR4, PRSS55, PTCRA, PXDC1, R3HDML, RAB36, RAB40B,
RAD18, RASD1, RASGRF1, RASGRF2, RD3, REEP5, RERE, RIMOC1, RIMS4, ROBO4, RSPH6A, S100A10, SCGB3A2, SCNN1D, SEC14L2, SELENOK, SIGLEC16, SIRPB2, SLC25A21, SLC51B, SLC6A20, SLC9B1, SMIM17, SMNDC1, SNAP91,
SOX18, SP6, SP8, SPATA22, SPATA31C2, SPC25, SPDYE2B, SPINT3, SPTA1, SRL, SRPK2, ST3GAL2, STX11, SYT1, TAF9B, TBC1D30, TBL1X, TBXT, TCERG1L, TEKTL1, TF, TH, THAP10, THTPA, TIE1,
TMEM121, TMEM132E, TMEM183A, TMEM190, TMLHE, TMPRSS6, TNFRSF14, TNFSF18, TPM1, TRADD, TRAIP, TRIM15, TRIM7, TRPV3, TTC32, UBALD1, UBE2G1, UNC5D, USP35, USP39, UST, UXS1, VIP, VWA5B2, VWA7,
WDR87, WFDC3, WNT7A, XRCC1, ZFYVE1, ZNF385B
